Gene set: Perturb_17804_KD_NUDT21_SRP238933
Species: Homo sapiens
Database: Harmonizome dataset PerturbAtlas Signatures of Differentially Expressed Genes for Gene Perturbations
Description: KD perturbation targeting NUDT21 in WA09 embryonic stem cell-derived excitatory neurons cell line (Study accession: SRP238933) (PerturbAtlas)
Set type: gene perturbation
Association: gene-gene perturbation associations by differential expression of gene A following perturbation of gene B
Measurement: gene expression by RNA-seq

Increased expression (1):
THRA

Decreased expression (7):
TCFL5 PAX6 SDCCAG8 MAPK10 RAB1A CA14 CENATAC
